Organism: Homo sapiens
Source: Harmonizome dataset NIBR DRUG-seq U2OS MoA Box Gene Expression Profiles
Set type: drug perturbation
Association: gene-drug perturbation associations by differential expression of gene following drug perturbation
Measurement: gene expression by RNA-seq

Increased expression (11):
- APRT (adenine phosphoribosyltransferase)
- TIMM8B (translocase of inner mitochondrial membrane 8 homolog B)
- RPL11 (ribosomal protein L11)
- MYL6 (myosin light chain 6)
- VRK1 (VRK serine/threonine kinase 1)
- MRPL13 (mitochondrial ribosomal protein L13)
- CISD1 (CDGSH iron sulfur domain 1)
- RPL23 (ribosomal protein L23)
- RPL12 (ribosomal protein L12)
- CHRNB2 (cholinergic receptor nicotinic beta 2 subunit)
- NBEAL1 (neurobeachin like 1)

Decreased expression (17):
ZNF740, PRPF8, JPT1, AP2S1, EIF5AL1, COX8A, SNRPB, SEC61A1, RABAC1, RPL37A, UBE2C, METTL1, PLSCR3, ARF5, ASPSCR1, ALAS1, DTYMK

Gene list: BA-39-LQ60_0.1uM
Dose=0.1uM, 3,3'-(Phenylmethylene)bis(4-hydroxy-2H-1-benzopyran-2-one) (Novartis, 54680452)
Link: https://pubchem.ncbi.nlm.nih.gov/compound/54680452
